# Bromodomain Brd4 Repressor Lysosomal GSE90444 1

Organism: Homo sapiens
Source: Enrichr library RNAseq Automatic GEO Signatures Human
Set type: genes differentially expressed between conditions of a GEO RNA-seq study

Up-regulated or higher (250):
SLC20A1 HELZ2 LYRM2 AC098614.2 SGSH KATNAL2 ZNF276 MOAP1 MAN2B2 VSIG2 IFITM10 H2AC6 RDH5 HIC1 GALNT2 ZDHHC24 COL4A6 AL589743.1 KDELR3 WAS DNAH1 H2BC5 PLD3 ABCC3 ZFYVE27
HDHD2 ENDOD1 MST1 RP11-295K3.1 H4C14 TNFSF9 AL354822.1 C1RL SUSD6 TPBG APOL1 PPM1F SLC30A9 TAP1 UNC13D H2AC25 TMEM44 SERPINA6 CLIP4 CD47 PIGS DENND6B TTYH3 SRPX2 TMEM217
DPY19L1 AGRN H2BC20P POGLUT1 SPRED3 PTPRVP CTSO TAFA3 PSKH1 SLC41A2 KCTD13 IRF7 EXT2 ACAD10 C1QTNF1 WDR31 TLCD3B MCCC1 HGSNAT MFSD11 MANBA SDC4 SIAE DUSP28 SLC34A3
RP11-763B22.3 MYADML2 MRNIP PIEZO1 AK6 TMOD1 SQSTM1 SH3BP5 TTC34 ECE1 TRIM4 ZER1 PMEPA1 LOXL2 SSPOP MLYCD TRIOBP DALRD3 ABCD1 ARMC12 IQSEC2 PANX2 RP11-350J20.9 SESN3 RP11-166B2.1
CHPF2 LMNTD2 TMEM127 PSORS1C1 PITPNA TBC1D10C H4C8 ABHD15 NDUFAF3 TTC14 RNF224 GNS IQCN CALCR RP11-309L24.4 TRAPPC14 CD70 CALML6 IL7R EPHB3 TRAF1 C5 LRRC17 GLTPD2 GGACT
H2BC21 CD44 ARSA PLK5 SLC9A7 PIGZ ACCS SPATA31H1 ITGAX MMP14 IZUMO4 TECPR1 TRIM16 AK3 BMP1 CALCOCO1 HLA-E CARD9 H2BC4 F3 ZNFX1 ANTXR1 ACTA2 RSPH3 CCDC87
ADARB1 TFE3 AC004754.3 APLP2 C12orf76 FAM234A MRC2 THY1 PROS1 DGCR2 CDHR2 GATC ABHD3 C6orf89 GAA FICD ANKRD24 ASAH1 CSF1 ZDHHC18 DISP2 C3orf52 CYSRT1 HCN2 H2AC18
VSTM2L CYB561D1 NAGLU SYTL2 RNF123 SLC49A3 TMEM198B NMNAT1 RIGI LOXL4 MYO15B LYNX1 TMEM80 CLBA1 SSR4P1 HEMK2 B4GALT1 ANKRD10 TAPBPL BRME1 EXOC3L1 CD99L2 SLC33A1 ZCCHC24 GLB1
CCDC122 ATOSA TENT2 TEP1 ATG2A KIAA0319L TPI1P2 ABR NEK10 CLIP2 SLC9A3 SHBG SPTLC2 ARHGAP4 RNF128 PPP1R3F SEZ6L2 CTSB CLCN7 ITGA5 ERV3-1 DGKQ PLA2G15 GPR135 IDUA
CCDC177 SLC2A3 GATM SYNC TTLL3 AC009237.8 LRP10 MXRA8 ELAPOR1 PLXNA1 MYL5 SEC31B PEX11G CHST11 MOCS3 H6PD MCOLN3 FCGR1BP SEL1L3 TRIM16L FITM2 PLOD2 PIP5KL1 FSCN2 BAIAP3

Down-regulated or lower (250):
MRI1, EIF3D, NFKBID, POLE2, HNRNPDL, HEY1, TM4SF18, FBL, PRPF3, GTF3C6, PMF1, DDX39A, ILF2, NASP, WRAP53, ADM2, ENHO, GOLGA2P7, CCNB1, JUN, IFRD1, FOXQ1, HJURP, EPB41L4B, CDCA7L,
MNS1, KNSTRN, ZDHHC6, BCAS2, UBE2C, NUP35, GRPEL2, SRSF4, HNRNPH3, ALDH1A1, HNRNPA1L3, PTBP2, NEK3, CDCA8, INPP5J, RP11-437B10.1, EPRS1, CDK2, VASH2, SPC25, PHGDH, SUMO3, PALM3, HMGB1P5, SRSF8,
BUB1B, HORMAD1, UBE2S, GAREM2, MARS1, STMN1, OGFRL1, LIN9, LRRC26, RAD51AP1, COX20, TIMCC, FBXO27, TMEM98, CD55, MTHFD2, NOB1, TAF1D, CTD-2116N17.1, PSAT1, TROAP, PRPS2, DUSP9, SLC7A5, RPL7L1,
CCNB2, ATF4, ZW10, PRIM1, AARS1, GNB1L, TMEM237, RACGAP1, CCDC68, RBPMS, SACK1D, CNIH2, SRSF1, PTPRN2, KDM1A, HNRNPR, KHK, CEP250, MEST, DMBX1, CKMT1B, TSEN15, RBM39, ZCCHC8, C1QL4,
WDR4, DCPS, NLE1, KAT2A, MIS18A, CDC25C, ATF3, IGF2, SLC6A9, MXI1, NPM3, H2AZ1, THOC5, HNRNPL, SKA3, MCM2, TUBGCP3, FAIM, RBMX, FANCG, SEPTIN5, PARN, PLAC8, DKK1, TUBB,
ZNG1C, ATXN7L2, B3GALNT1, DEPDC1B, ACIN1, SRSF3, CCDC138, HNRNPA1, PBDC1, DNA2, ZNF586, HDAC8, MRPS35, RCC1, RP11-848P1.9, KMT5A, HNRNPA2B1, SPDL1, RPIA, PRMT5, CRADD, PLK1, MMADHC, PTGES2, TUBA1B,
SLC4A3, TUBE1, FANCD2, TRA2B, RRM1, ANP32E, HEXIM1, KLHL14, NARS1, CHAC1, PECR, PDCD2L, PTBP1, GTF2H3, TAF8, KIF4A, CTSV, NPM1, GDAP1, STC2, LRRC8D, FSD1, OVOS2P, CDC20, HAUS1,
TRIB3, DLGAP5, MARCKS, CRABP2, IGF2BP1, SINHCAF, GINS1, AADAT, ESPL1, KIF15, CSTF2, MELK, PCIF1, ANP32B, FKBP4, PYCR1, BRD4, KHDRBS3, ERCC6L, DNAH14, SCCPDH, CDR2L, ZWINT, BAIAP2L1, CALB2,
DPF1, CENPV, DLG3, RP3-461F17.3, SKA1, LMO4, GNG4, JADE1, NRF1, HNRNPC, PAICS, ASNS, NUP88, XPOT, PNN, MCPH1, HNRNPD, EXOSC8, TCOF1, RCOR2, UBE2D4, PIANP, TSPAN15, RAD21, RP11-903H12.5,
ZNF146, PPP2R5D, TXNIP, HNRNPH1, TDP1, TPX2, CBS, NDC80, CDK5RAP2, CAV1, TAF5, PKN3, PPP1R8, TAF9B, CHN1, ANP32A, UHRF1, SUGT1, EEF1AKMT2, SPAG5, ACOX2, SMAD6, FUBP1, ETV4, ZNF689

Study: GSE90444
